Gene list: SSBP3
Organism: Homo sapiens
Source: Harmonizome dataset CM4AI KOLF21J CRISPRi Gene Perturbation Atlas
Set type: gene perturbation
Association: gene-gene perturbation associations by differential expression of gene A following perturbation of gene B
Measurement: gene expression by RNA-seq
single stranded DNA binding protein 3.  (NCBI Entrez Gene Database, 23648)

Increased expression (261):
LILRA4, PCDHGB3, CCL5, GJB4, DSG3, PDE7B, PTH2, SLC22A13, FAM90A1, SSMEM1, TNFSF10, C19orf67, PLXNB3, TM4SF20, OSGIN1, ALB, HTR6, USP26, VWA5B2, MS4A4E, TRH, ADGRE3, IZUMO3, TMEM176B, TMEM176A,
TRIM15, TNNI2, UBE2U, NRROS, RSPH1, RPEL1, LUZP4, MPP4, TMEM132C, NR4A3, CCDC83, TMEM184A, NPR3, WFDC11, CD22, ADAMTS18, HLA-DPA1, RNF133, THRSP, ARSI, PCDH8, MS4A15, TMEM71, OCM2, F9,
SPINK14, GNRHR, ATOH7, TRPC5OS, JCHAIN, ZC2HC1B, SPATA31G1, GBP6, ROPN1B, ST6GALNAC1, PNLIPRP1, ACSL5, CYLC1, TREX2, GC, SELL, F5, GATA2, GATA6, H3-5, HTD2, EPCIP, CIMAP1C, INSYN1, ZNG1E,
H4C14, EZHIP, UBE2L5, SEPTIN12, ODAPH, MINAR2, ANKRD40CL, TMEM271, SOAT2, SAMD10, CHRD, TRIM63, TEX101, DEFB1, NKX2-6, PCDHA7, RGS9BP, FPR1, PIGZ, CFHR4, TMPRSS11A, HRH4, FAM43A, C3orf80, OOSP1,
OPN5, C7orf57, CACNG2, GLP2R, C1QL4, RNF113B, OVOL3, DMBX1, DNASE2B, MSX2, GOLGA6L4, CDA, PRSS57, GNA15, FCRLB, TCEA3, ERICH4, GRIN1, C18orf63, CST4, POF1B, SCNN1B, CCL27, GPR65, ZMYND10,
ERMN, OR9Q1, QRFP, CCDC3, NGB, PCDHGB5, SOSTDC1, NACA2, ANTXRL, C11orf91, AQP7, MEFV, LRRK2, EMILIN1, MAMLD1, EMP1, BAHCC1, CYP26B1, TEKT1, ISL2, C16orf78, C8orf88, ARR3, SAMD5, KLHL41,
TEX12, FBXO47, TMEM60, GOLGA6A, KLK11, TDRD10, ISL1, CD38, MYOZ2, PPP1R27, SHISA3, CHST5, TEX35, LMX1B, CCNF, TMEM156, AGBL4, GPRC6A, LPO, LPA, GALNT5, PITX1, SLIT3, GPD1, ICAM4,
MAGEC3, PHOX2A, GCNT3, GJC2, MROH2A, DRC7, IL24, PIK3R6, ACSM1, PATE2, NPAS4, LST1, C11orf42, AMER2, NUTM2F, SUN3, PRR15L, RIPK3, EFCC1, SERPINB3, CHAT, AQP1, TRPM5, CYP27B1, CD200R1L,
ANKFN1, CUL3, CUL4A, PRPF39, CIT, SLC22A31, ZRANB1, CYTIP, TRAPPC12, H4C9, CSMD1, UHRF1, CHMP2B, USP14, TGM1, GAR1, SPATC1, ELOVL6, MTFP1, HECW2, ELFN2, LRRC38, EXPH5, SYMPK, SYT10,
CAMSAP1, PPP1R9B, FMR1, STARD8, ABHD3, ZSCAN1, RASGRP4, PHF14, ZFAND4, TSGA10, BICDL2, DNAJC15, NLK, ABCD1, BLACAT1, ICA1, ACTR3B, UST, CLIP2, NUP153, SCOC, UBXN11, RAD51AP1, RBM38, METTL4,
CLIC6, PCDH1, IGF2BP1, MLLT3, DHRSX, GLOD4, MAP3K1, EIF4B, GDPD1, RFTN1, ASPHD2

Decreased expression (132):
CSNK2A3, TMEM86A, CARD8, TACSTD2, NAP1L5, NDOR1, NHLRC1, PLEKHD1, TMEM74B, GFI1B, PGLYRP1, TRPM1, SP140, SLC22A1, ITIH2, PRDM1, GSG1, SYCE3, ADAMTSL5, RBPJ, CTRL, CDCP2, RAB44, MEDAG, TSLP,
S100Z, GNGT2, FGR, AMH, INPP1, ZFTA, PFN4, CITED1, MGP, ZNF835, SNORC, SPI1, GSDMA, SCT, KCNF1, SLC11A1, HUS1B, ABHD15, CHM, ARRDC1, EXOC3L2, CNTRL, POU2F3, CTSZ, GOLIM4,
XYLT1, MCOLN1, LYSMD2, DLC1, PSMC4, SOWAHD, CSKMT, PWP2, MBLAC2, GAPDH, GADD45G, GORAB, RPL30, DPP4, FYB2, ARL11, ZNF395, SPACA6, ZNF32, DBNDD1, DTNA, POLE4, GET3, CASTOR1, PTBP2,
ZNF764, UBE2L6, LDHD, CYP2C8, RTRAF, SSBP3, TENM2, SNCAIP, TTC14, RORB, MPP3, PDHB, CDC26, ACVR1C, TTC7A, EIF1AD, HID1, DISC1, DYNLRB1, ANKRD12, SLC44A2, KCTD1, DAAM2, RHOQ, RAB3GAP2,
AGTRAP, BCHE, GRPR, PALB2, MAPK3, RPL36A, ZNF646, ARF6, ENSA, KANSL3, MRPL40, LPCAT4, DNM3, ANO8, INTS4, MTX1, RAB23, MBD2, PEX3, MIS18A, SDF4, COASY, TRO, SHROOM1, SPSB3,
LNP1, KLF4, TUBB, CTPS1, ZNF354A, FREM3, SIN3A
